Organism: Homo sapiens
Source: Enrichr library Sciplex Drug Perturbation Signatures 2025
Set type: genes differentially expressed after treatment with a drug or compound
Resource: https://jaspar.elixir.no/

Up-regulated or higher (500):
AARS1 ABHD2 ACACA ACLY ACOT7 ACSL3 ACTN1 ACTR2 ADAM15 ADD1 ADH5 AFF1 AFG2A AGR2 AKR1B10 AKR1C3 ALCAM ALDH1A1 ALDH3A1 ALG8 ANXA1 ANXA11 ANXA4 APBB2 APPL2
AQR ARF1 ARFGAP3 ARHGAP11B ARHGAP21 ARID1B ARIH1 ARL6IP1 ARPC1B ARPC4-TTLL3 ARPIN-AP3S2 ARTN ASPH ASPM ATAD2 ATG10 ATIC ATP1B1 ATP5MC1 ATXN7 AURKB B3GALNT2 BASP1 BAZ1A BAZ2A
BBX BIRC5 BLM BRCA1 BRD4 BSG BTBD7 CAB39 CACNA2D1 CACNB4 CALM1 CALR CANX CCAR1 CCDC142 CCND3 CCNF CCT7 CD109 CD151 CD63 CD81 CDC50A CDK12 CDK5RAP2
CDKL5 CEACAM6 CEBPZOS CELF1 CELSR1 CENPF CENPK CEP83 CGGBP1 CHD1L CHD6 CHLSN CHML CHMP1A CKAP4 CKAP5 CLPTM1 CLTC CLU CNOT8 COL26A1 COP1 COPS3 COX6A1 COX6B1
COX8A CPSF3 CPT1A CRK CSDE1 CST3 CTCF CTNNA1 CTPS2 CTSC CTSD CUTA CWC27 CYP24A1 DAGLB DCDC2 DDRGK1 DENND1A DENND5B DGKG DHRS7 DHX15 DHX29 DHX36 DIAPH1
DIAPH2 DLG1 DLG5 DMTF1 DNM1L DNM3 DNMT1 DPH5 DPP8 DPYSL2 DSC3 DST DYM DYNC1LI2 DZIP1 EBF1 EDARADD EIF2B3 EIF3B EIF4G3 ELOB EMSY ENO1 ENOSF1 ENY2
EP400 EPB41L2 ERLEC1 ERLIN1 ERLIN2 ERP44 EXO1 EXT1 FADS2 FANCC FASN FAT1 FIGN FLNB FOXJ3 FRK FTH1 FTL GALNT2 GANAB GAPDH GCLC GGNBP2 GNPDA1 GOLGB1
GPS1 GPX2 GRAMD1B GRID1 GRIN2B GTF2A2 GTF2I H2AZ1 HERC4 HIBADH HIPK2 HLTF HMGB1 HMGXB4 HMMR HNRNPA1 HNRNPC HP1BP3 HSF1 HSP90B1 HSPBAP1 HSPD1 IBTK ID3 IFT54
IGF2BP1 IL15 IL1R1 IMMP1L IMMP2L IMMT INTS1 IPO7 IPO9 IQGAP1 ITGB1 ITGB4 ITSN1 JAZF1 KAT6B KDELR1 KIF11 KIF14 KIF18B KIF23 KIF5B KRT18 KRT8 KTN1 L2HGDH
LAMB1 LAMC1 LARP1 LCLAT1 LDLR LMBR1 LPCAT1 LRP8 LRPPRC LRRK1 MACF1 MACROH2A1 MAP3K20 MAP7 MAPKAPK2 MARCHF6 MBNL1 MCM4 MCM8 MEF2A METTL2B MFGE8 MGST1 MGST3 MIA2
MKI67 MLEC MMP7 MMS22L MORC4 MPC2 MPG MRPL20 MRPL24 MRPS27 MRTFA MTA3 MTUS1 MUC5B MVP MYL6 MYO10 MZT2B NCOR1 NDUFS1 NEB NEBL NEDD4L NF1 NFIB
NHLRC2 NIPSNAP1 NMT1 NOTCH3 NPAS2 NQO1 NRP1 NRP2 NSD2 NSMAF NT5M NTRK3 NUCKS1 NUFIP2 NUMA1 NUP153 NUP205 NUSAP1 NXN OGFOD1 OXA1L P4HA1 PABPC1 PAFAH1B1 PAIP2
PAPOLG PAPPA PARPBP PBX1 PCBP2 PCDH9 PCNT PCYT1A PDCD11 PDE10A PDE4B PDE4D PDIA6 PDSS2 PDXK PFN1 PHF14 PHGDH PHKB PIGL PIP5K1A PITPNA PKD1L2 PLEC PLEKHH2
POLK POLR2L POTEF PPM1D PREPL PRG2 PRIM2 PRKCA PRKCSH PRKD3 PROC PRPF40A PRRC2C PSD3 PSMB2 PSMD1 PTEN PTGES3 PTMA PTPRG PTPRJ PTPRS PVR PYGL QSER1
RAB10 RAB2A RAB33B RACK1 RBBP7 RCC1L RHOC RNASEH1 RNFT2 ROCK2 RPAIN RPAP2 RPL13A RPL27A RPL32 RPL37A RPL38 RPL39 RPL4 RPL7L1 RPLP0 RPLP1 RPLP2 RPN1 RPS12
RPS17 RPS19 RPS24 RPS27 RPS29 RPS3 RSBN1L RTN4 S100A10 S100A4 SACM1L SAMD5 SBF2 SCAMP3 SCD SDF4 SEMA4B SERINC1 SET SETD2 SFPQ SFTPA2 SHCBP1 SHISA5 SINHCAF
SIPA1L1 SKA2 SKIC3 SLC12A2 SLC1A5 SLC25A24 SLC25A3 SLC27A5 SLC31A1 SLC7A11 SMC1A SMC4 SMG6 SMURF2 SMYD3 SNAPC3 SNRPA SNW1 SNX6 SOCS4 SON SP3 SPATS2 SPPL3 SPTBN1
SRP14 SRRM1 SRRM2 SSH2 SSR3 SSR4 ST13 ST3GAL1 STIL STK38 STK39 STX8 SUZ12 SYNE2 SYNGR2 SYPL1 TAF4 TENM3 TET2 TFCP2 TFDP2 TGOLN2 TIMD4 TKT TLN1
TM4SF1 TMEM109 TMEM168 TNFAIP8 TNFRSF21 TNIK TNKS2 TPD52 TPI1 TPM2 TPST1 TPX2 TRAPPC12 TSC2 TXNDC12 UBA52 UBAC2 UBE3D UBL4A UBR5 UBTF UGGT2 UQCRC1 USP5 USP9X
UTY VAC14 VCAN VCP VEZT VGLL4 VOPP1 WDHD1 WRN WWOX WWTR1 XIAP XPO4 YLPM1 YWHAE ZBTB35 ZCCHC7 ZFR ZNF146 ZNF207 ZNF235 ZNF608 ZNF609 ZNF638 ZSWIM5

Down-regulated or lower (499):
GSR, FAM222B, PHB2, SEZ6L2, CPLANE1, YTHDF2, MRPL48, ATXN2, AKR1B1, FAM135A, PARD3, TOGARAM1, LSM12, PHLPP1, MYO5C, NRDC, NLN, TBL1XR1, R3HDM1, EPS8, ZNF644, CACNA1D, NCOR2, PRELID1, SOS2,
CHORDC1, PDLIM5, SERPINA2, LRRFIP2, RBM3, PTPN12, HDAC8, KIF1B, RFK, DOCK8, NEDD9, RNASE3, IARS1, EHBP1, USP34, TAF15, USP3, RARRES1, RNF216, THOC2, TSEN2, SQSTM1, DOCK5, PEAK1, KLF12,
TXNRD1, VTI1A, RBPMS, HDGFL3, SNX1, HOOK3, NCAPD3, RSF1, PARM1, ERMP1, MDM2, MCU, DNMT3A, SERINC5, PCNX2, SENP5, NR1D2, AGFG1, SPAG1, STK24, STK4, EGLN1, ELOVL2, ACBD3, CEP95,
TAOK1, PTPN3, SCRN1, ADPGK, YWHAQ, RAB1A, CCT4, MKLN1, ANTXR1, SMC5, SPAG9, CCDC146, WASHC4, TET1, KATNBL1, SH3KBP1, KIAA1958, PLCXD3, MTCH2, AOPEP, LMNA, CDC27, TBC1D8, MBOAT7, SFXN5,
SMAD2, TMEM184B, MRC2, RPS21, ABCC4, QKI, SPNS1, MPZL1, AKT3, CNNM1, FRMD3, NSD3, METAP2, MMS19, PSME3IP1, NOL10, ST6GAL2, TMEM164, CDC42BPA, ATRN, RHPN2, MAP3K21, OSBPL10, NUCB1, GDF15,
RSPRY1, LGSN, ABL2, LRBA, SIMC1, LGR4, TBC1D14, LTBP1, TRAPPC9, MIB1, SMIM44, PATJ, AATF, FA2H, RNF10, UBC, SHANK2, PRKRIP1, SDCCAG8, AGO3, MAGI2, LRP6, DAPK1, GALNT11, TGFBI,
ITSN2, CLIP2, PDXDC1, SIK2, SCMH1, LSM14A, BIRC6, ARHGEF12, TUBB4B, CLSTN1, TNS3, UBE2V2, MORF4L1, FAM168B, CCT3, RALGAPA2, BAIAP2L1, TMEM131, UBE3C, PER2, NTN4, ZYG11B, NFATC3, PPP1R9A, ARHGAP5,
ALDH3B1, NCOA3, SMG1, SMIM14, ERCC6L2, UBE4B, TMEM135, YWHAZ, SPECC1, SECISBP2, RNF19A, SLC22A3, ATP2A2, KPNB1, NR4A1, TACC1, DHRS3, UBAP2, LRP1B, DTNB, CTDSPL, MLLT3, XRCC5, PHC3, TALDO1,
ITGB5, UBE2H, MAP3K14, CTNNBL1, DENND4A, SLC20A2, EIF2AK1, LANCL1, CTSB, PRDX1, THSD4, NECTIN2, EPB41, PLD5, NT5C2, MED13, LPIN2, PHF21A, ABCC3, GALNT15, ZNF518A, NEDD4, SEC22C, MAP1B, KIFC3,
THSD7A, RARB, VTA1, RUSC2, PTDSS2, SREBF2, TPR, ABCC1, CUL5, MB21D2, CAMKMT, SLC16A4, TNFRSF10B, TOM1L1, CUL4A, PTPRA, ESYT2, LIMS1, PLCB1, ZNRF3, LPP, KYNU, PMEPA1, RBM5, DCAF6,
RBM6, MAP2K4, ATF7IP, EPHB2, TACC2, TESC, AGAP1, PTK2, ARSD, EPB41L1, ERRFI1, LUC7L, BTBD2, AKR1C2, DOCK9, ACIN1, SEC11A, IL6ST, ZBTB4, FBXL17, MACROD1, GATAD2B, SCGB2B2, SUMF1, EFNA5,
UBE2K, CPLX2, STX17, ATXN1, RAB11FIP1, MYO1E, FN1, MEGF9, RORA, PTPRM, EML2, PSMD5, UNC13B, CRIM1, MAST4, PTPN13, TNPO3, SP100, SUPT16H, NFX1, PACSIN2, SYT1, FOXP1, CUX1, RAB11FIP3,
RAB6A, RABEP1, TECPR2, SCYL2, SLC35F5, PCED1B, VPS54, PPP2R5E, TGFBR3, MSH2, GCLM, PUM2, TPM4, MAP3K8, DNM1, VPS13C, PPP1R21, CSRP1, DIPK1A, PARD3B, FCGBP, SEC24A, RICTOR, EIF2A, EFCAB14,
ELL2, DMXL1, BMPR2, OGA, ARFGEF1, HMGCS1, RSU1, KHSRP, CDC42, CNTNAP3B, MTHFD1L, TNPO1, PDS5A, MAP2K5, PPM1B, ALMS1, TTC19, RABGAP1L, ZMYM5, PDE1C, DGKH, BRAF, AP1G1, COL4A5, LRMDA,
ZBTB38, MYH9, GPCPD1, ARHGAP12, AKR1C1, SETD5, OPHN1, SLC35B4, MON2, ZSWIM6, GPATCH8, VMP1, TSPAN4, COQ10B, CENPP, KRT81, SURF4, RAP1B, SLC25A26, TMEM267, KANSL1, LIMCH1, C1S, ARID2, BMPR1B,
ZMAT4, UBE2D3, MPP2, APP, PLEKHM1, RAPH1, SYNJ2, CUTC, RABL6, BCL2L1, EGFR, RANBP17, WDR33, KDM5A, GJD3, CLIP1, ANK3, PKP4, CLIP4, SLC30A5, ACYP2, SLC35F3, RASAL2, ARHGAP9, MIGA1,
LPGAT1, TCF12, ZNF148, GPATCH2L, SEPTIN9, CAMSAP2, RNF145, VASP, MSH3, DENND4C, GRHPR, KLF3, PHYKPL, MYO18A, GPATCH4, SCAMP2, GPRC5A, CAVIN1, TMBIM6, SFXN1, SOX4, TBX18, SH3D19, CAPN7, ZNF331,
ACTN4, BCAS3, TMOD3, STIM1, ARHGAP26, SF3B2, AKAP12, SMAD5, ABCC2, ABTB3, RIOK3, SMURF1, FBXL20, IGF2BP3, PDE3A, TNRC6B, GEN1, AUTS2, NFATC2IP, PPIA, HAUS6, CTBP2, AUH, CD46, JMJD1C,
CAPN2, IRS2, CDK6, PPARG, LRRFIP1, MGLL, FGD6, TCF7L2, EXOC4, HNRNPLL, TENT4B, TEAD1, ACTR3, FGA, SOS1, ASH1L, ERC1, EDN1, RNF168, SPRED2, PRKCE, LLGL2, UBQLN1, RGS3, NFE2L2,
TMTC2, ELF2, EDF1, NEMF, TRA2A, SLC38A1, TNRC18, RAD23B, SLC25A21, TNRC6A, PRPF8, MUC5AC, QRICH1, MIDEAS, RIN2, PLCXD2, ATE1, ARHGEF28, NRG1, PTPRK, AFF4, RPTOR, VSIG10, KIF13A

Gene set: A549 SODIUM PHENYLBUTYRATE 1ΜM 24H
